Gene list: CRCGN015_MCF10A.TP53.M_24H:L05
Species: Homo sapiens
Database: Harmonizome dataset Carcinogenome Chemical Perturbation Carcinogenicity Signatures
Description: n-phenyl-p-phenylenediamine.hcl 32.93 um perturbation at 24 h in MCF10A.TP53.M (Carcinogenome)
Set type: small molecule perturbation
Association: gene-small molecule perturbation associations by differential expression of gene following small molecule perturbation
Measurement: gene expression by L1000 assay

Increased expression (30):
- RRS1 (regulator of ribosome synthesis 1)
- SPAG4 (sperm associated antigen 4)
- WIF1 (Wnt inhibitory factor 1)
- NUCB2 (nucleobindin 2)
- SLC25A14 (solute carrier family 25 member 14)
- MYLK (myosin light chain kinase)
- GATA2 (GATA binding protein 2)
- PPARG (peroxisome proliferator activated receptor gamma)
- LGMN (legumain)
- CASP2 (caspase 2)
- MLLT11 (MLLT11 transcription factor 7 cofactor)
- CLBA1 (clathrin binding box of aftiphilin containing 1)
- PSMB7 (proteasome 20S subunit beta 7)
- PKIG (cAMP-dependent protein kinase inhibitor gamma)
- PFDN1 (prefoldin subunit 1)
- ORAI3 (ORAI calcium release-activated calcium modulator 3)
- P4HA1 (prolyl 4-hydroxylase subunit alpha 1)
- KCNS1 (potassium voltage-gated channel modifier subfamily S member 1)
- LOX (lysyl oxidase)
- UIMC1 (ubiquitin interaction motif containing 1)
- CCDC85B (coiled-coil domain containing 85B)
- EIF4A2 (eukaryotic translation initiation factor 4A2)
- HINT1 (histidine triad nucleotide binding protein 1)
- PRR7 (proline rich 7, synaptic)
- SEMA6C (semaphorin 6C)
- BNIP2 (BCL2 interacting protein 2)
- ST6GALNAC2 (ST6 N-acetylgalactosaminide alpha-2,6-sialyltransferase 2)
- IFT81 (intraflagellar transport 81)
- BCAT1 (branched chain amino acid transaminase 1)
- CDK2AP1 (cyclin dependent kinase 2 associated protein 1)

Decreased expression (40):
- ANKRD10 (ankyrin repeat domain 10)
- PLK1 (polo like kinase 1)
- CCNB1 (cyclin B1)
- CDC25B (cell division cycle 25B)
- HMG20B (high mobility group 20B)
- CDC20 (cell division cycle 20)
- CYCS (cytochrome c, somatic)
- HACD3 (3-hydroxyacyl-CoA dehydratase 3)
- KRT14 (keratin 14)
- RPIA (ribose 5-phosphate isomerase A)
- CHMP4B (charged multivesicular body protein 4B)
- CDCA8 (cell division cycle associated 8)
- TSPAN4 (tetraspanin 4)
- NGRN (neugrin, neurite outgrowth associated)
- MAD1L1 (mitotic arrest deficient 1 like 1)
- RPS5 (ribosomal protein S5)
- DNTTIP2 (deoxynucleotidyltransferase terminal interacting protein 2)
- UBE2S (ubiquitin conjugating enzyme E2 S)
- PPP2R5E (protein phosphatase 2 regulatory subunit B'epsilon)
- DEPDC1 (DEP domain containing 1)
- HEATR1 (HEAT repeat containing 1)
- HAT1 (histone acetyltransferase 1)
- GTSE1 (G2 and S-phase expressed 1)
- DLGAP5 (DLG associated protein 5)
- DECR1 (2,4-dienoyl-CoA reductase 1)
- NEK2 (NIMA related kinase 2)
- CAPN2 (calpain 2)
- TACC3 (transforming acidic coiled-coil containing protein 3)
- PTK2 (protein tyrosine kinase 2)
- ZNF185 (zinc finger protein 185 with LIM domain)
- ART3 (ADP-ribosyltransferase 3 (inactive))
- EN1 (engrailed homeobox 1)
- CCL23 (C-C motif chemokine ligand 23)
- KPNA2 (karyopherin subunit alpha 2)
- NSDHL (NAD(P) dependent 3-beta-hydroxysteroid dehydrogenase NSDHL)
- LLGL2 (LLGL scribble cell polarity complex component 2)
- CD58 (CD58 molecule)
- PAQR5 (progestin and adipoQ receptor family member 5)
- KIF2C (kinesin family member 2C)
- TTC19 (tetratricopeptide repeat domain 19)
